# MAP3K11

Organism: Homo sapiens
Source: Harmonizome dataset LINCS L1000 CMAP CRISPR Knockout Consensus Signatures
Set type: gene perturbation
Association: gene-gene associations by differential expression of gene A following perturbation of gene B
Measurement: gene expression by L1000 assay

mitogen-activated protein kinase kinase kinase 11. The protein encoded by this gene is a member of the serine/threonine kinase family. This kinase contains a SH3 domain and a leucine zipper-basic motif. This kinase preferentially activates MAPK8/JNK kinase, and functions as a positive regulator of JNK signaling pathway. This kinase can directly phosphorylate, and activates IkappaB kinase alpha and beta, and is found to be involved in the transcription activity of NF-kappaB mediated by Rho family GTPases and CDC42. [provided by RefSeq, Jul 2008] (NCBI Entrez Gene Database, 4296)

Increased expression (250):
IGFBP5, HSPB8, DNAJA3, ZMIZ1, COL15A1, SLC38A1, MAFB, SFRP1, TGM2, FOXF1, CPE, LEF1, ADIRF, ANK2, PHACTR2, CLU, PDZRN3, MAF, IL6ST, GOLM1, RIN2, PMP22, COL4A5, EIF4G1, SOBP,
BASP1, CCL19, COL6A1, COL14A1, FHL1, GNG11, PTGER4, HACD3, ADCY9, FBLN1, IRS1, WIPF1, MMP2, CCL2, PFKFB3, GRIA2, RPS6KA5, HK2, ACKR3, PFKP, TNC, NTRK2, NAV2, SEMA6A, VWF,
CUX1, CITED2, GABRE, SETBP1, ANKS1A, SCARB2, ACLY, ABAT, MGLL, MAN2A1, TBC1D9, ADGRL2, MEIS2, DST, DOCK9, CTSA, SLC24A3, APOLD1, LRIG1, NBPF10, PRKACB, STK39, ZEB1, GALNT7, NR2F2,
LYST, MMD, BCL6, PLCB4, ADAMTS1, NIT1, MAP7, HHEX, SPARCL1, NFIB, CD163, CADM1, WNT5A, KANK1, THBD, PCLAF, MFAP4, MAP4K4, MTCL1, ACSL1, PRKAR2B, CHN1, BST2, NELL1, RGS5,
MFSD1, CCL4, DENND5A, PDE10A, PDE8A, DMXL2, ABLIM3, STC1, ARNT2, COBLL1, NOTCH2, AGR2, VAMP7, KLF9, C7, PIP4K2A, GEM, HOXA10, ITIH5, UGDH, ZFC3H1, MECOM, PLA2G2A, RHOB, PCSK6,
RESF1, LEPR, RAD23B, PCNA, TRPS1, SVIL, CHSY1, DCLK1, TMED5, NPTX1, MITF, DPYSL3, ANXA3, TSC22D1, CXCL13, HDAC4, CANX, PLPP3, TRIO, IL6, WSB1, LRRFIP1, KCNK3, CDA, NNT,
OSMR, PIGB, G0S2, TACC1, CHD9, SCUBE2, BIRC3, FKBP4, ACKR1, DSC2, SERPINB2, C1R, GREM1, CD40, GJA1, GNS, GBP2, GDE1, DUSP3, ADAM10, SDC2, CSGALNACT1, SLCO4A1, CARMIL1, IL1RN,
PIK3R4, PPP2R5A, ENPP2, CDC42SE1, F13A1, GSN, AKR1C3, TLE4, ZNF532, ANKRD17, CASK, PPL, SERPINE2, SPRR2B, RNF111, NBEA, PAFAH1B1, MGP, CEACAM6, SLC39A6, SEMA3C, CCNG2, SIK3, HDGFL3, PAX5,
MAP2K1, ADCY1, COL6A3, FGL2, S100A4, ZZEF1, NPTN, TBX3, RASA4, BICC1, SERPING1, MYOF, PTCH1, CLIP1, LGALS3BP, ADARB1, MYLK, GPX3, MPDZ, ZCCHC14, PIP, LAMA4, ELOVL5, DNMT1, DLD,
FGFR2, THSD7A, AFG2B, DGKD, PDE4D, TSPAN7, PBX1, DLG1, LYZ, SLC7A8, PPARG, CTSC, TASOR2, SNX1, MT1M, PDE3B, MACF1, CTSL, BLTP1, HNRNPA1, SORBS1, SCGB1D2, KIF5B, ZBTB35, KYNU

Decreased expression (249):
IGFBP2, COPS7A, COL11A1, MIA, E2F2, DOK5, PUF60, RPL36, FABP7, THBS2, LSM5, DKK1, IGLL1, CCDC85B, BBOX1, FOLR1, LGALS13, CEMIP, INHBA, MME, GABRP, PCSK1N, SORBS3, KRT14, IKBKE,
SDC1, CD59, BAMBI, SLC47A1, COL10A1, BAX, PADI2, BGN, ACTA2, COMP, AHCY, CREB3L1, NDUFB7, COL2A1, VRK3, LGALS4, SIVA1, SNCA, FPGS, CLEC11A, CIRBP, TNFRSF17, BANF1, CGRRF1, SEL1L3,
RHOC, POLR2I, CD48, CEP15, NOTCH1, BIRC5, TMEM14B, LRRC15, TMEM160, MRPL23, SELENOW, ATP5F1D, CIAO3, TBX2, SLC34A2, SLC25A6, PITX3, PPIE, CD58, BBLN, NDUFA9, EIF4E2, IL1A, MFAP2, KRT5,
MDK, CLTB, HLA-DQA1, SCGB1A1, GYPC, ALDH1L1, CASP10, PIP5K1B, TSPO, AK1, LGALS9, DNTT, CRYBG1, LGMN, ERCC1, PRMT1, EIF4EBP1, CCL20, NT5E, IFRD2, RPS9, PLEKHJ1, PSMD13, ASPSCR1, LSP1,
DCXR, COG2, RUVBL2, MRPS16, ELF3, FCGBP, DPEP1, EEF1B2, GPX4, UROS, SCRG1, ALDH5A1, POLE3, HRAS, NKX2-1, INAVA, NUDT1, HAL, ARHGDIB, TMC5, SPRED2, IL2RG, DGKZ, FSCN1, SLC1A5,
PLK1, RPS14P3, GPX7, NOSIP, GUK1, RCAN1, SPINK2, IFITM3, PPBP, EPHB3, GAS6, COPE, EIF3K, VTCN1, GLB1L2, LAPTM4B, EXOSC5, FMO2, REX1BD, SERPINH1, ATP5MC2, ACAN, NPM3, GSTZ1, NOL3,
PLIN3, STEAP3, UBE2S, GADD45GIP1, C1orf54, RAI14, GMDS, ASS1, PIH1D1, ITGB4, XIC, MUC16, EPYC, RAMP1, KLHDC3, BAD, ROPN1B, RBM42, ADGRE1, P4HA1, TAF10, MNAT1, UBAC1, RPL14, FST,
POLD1, PXMP2, MRPL12, ZNF274, RCAN3, ANAPC15, PODXL, CBR3, EPB42, MUC5B, CCN2, PSMC3, SLC67A1, RGS10, DCTD, ACSL5, ZNF331, TEX10, POPDC3, IMPDH2, ABCG2, FBL, SF3A2, HOMER3, TRIM28,
IRX5, EIF3F, DCUN1D4, RRP7A, GDPD5, PRSS21, TAGLN, HSPBP1, IFITM2, PAFAH1B3, PNMA2, TPM2, EDF1, GGCT, ETFB, SMCO4, MLF1, HSP90B2P, ERG28, PPP1R14B, TTYH1, ADORA2B, POLR1D, DUSP22, ECPAS,
SIGIRR, CNIH1, PROM1, COG7, MAGED1, RGS3, MEOX2, BATF3, BUD23, SNRPD2, ARSL, WDR18, SLC6A14, PTN, EEF1D, TEAD4, ISOC2, MGMT, BPIFA1, RPP40, DYRK3, HNRNPL, SIRT5, SDHAF3

Link: https://ncbi.nlm.nih.gov/gene/4296
